Organism: Rattus norvegicus
Source: Enrichr library TG GATES 2020
Set type: genes differentially expressed in rat or human cells and tissues after a compound
Resource: https://toxico.nibiohn.go.jp/english/

Genes (669):
Ablim3, Acer2, Acot2, Acsm3, Acsm5, Actr6, Acvr1, Adamts1, Adap2, Aff1, Afg2a, Ago1, Akap13, Akap8l, Akap9, Akr1b15, Akr7a3, Alas1, Aldh18a1, Aldoa, AMD2, Ammecr1l, Amot, Amotl2, Anapc16,
Anapc2, Ankrd33b, Ankrd44, Aopep, Apoa5, Apobec1, Arfrp1, Arhgap32, Arhgap5, Arhgef10l, Arhgef26, Arhgef3, Arid5b, Arl11, Asf1a, Ash1l, Asl, Asxl1, Atad2, Atf7ip, Atp1b1, Atp2a2, Atp6v1b2, Atxn7, Atxn7l1,
Avpr1a, B3gnt2, Bag5, Bambi, Baz1a, Bcar3, Bcat2, Bckdhb, Bcl2l11, Bcl3, Bcor, Bhlhe40, Birc2, Bmal1, Bmp4, Bmp6, Bptf, Btg3, C11h21orf91, C13h1orf115, C1h19orf48, Ca2, Cables1, Caprin2, Carhsp1,
Cars1, Casp8, Cbr3, Cc2d2a, Ccar1, Ccdc117, Ccdc6, Ccdc66, Ccnl2, Ccnt2, Ccnyl1, Cd200r1l, Cd320, Cd5l, Cdk14, Cds2, Cebpz, Cemip2, Cep152, Cep170, Cep250, Cep44, Cgrrf1, Chd1, Chd7,
Ciapin1, Cidec, Cinp, Cirsr, Cndp1, Cnppd1, Cpb1, Cpsf7, Cpt1a, Crcp, Creg1, Crem, Cry1, Cry2, Csnk1d, Cstf3, Ctsl, Cux1, Cxadr, Cxcl1, Cxcl11, Cxxc5, Cyfip2, Cyp26b1, Cyp7a1,
Daam1, Dck, Dcp2, Ddit3, Dennd2a, Depdc7, Deptor, Dglucy, Dhrs1, Dipk1c, Dlc1, Dnaaf10, Dnajb9, Dnmbp, Dnmt1, Dtx3l, Dtx4, Dusp5, Dusp6, Eef1e1, Eeig1, Eepd1, Efna1, Eif2ak1, Eif2ak2,
Eif2ak3, Eif2b3, Eif4ebp1, Emsy, Enc1, Entpd5, Eola1, Epb41, Epha4, Epm2aip1, Ercc5, Ercc6, Ero1b, Esm1, Exo5, Exoc3l2, Exph5, F8, Fam117b, Fam222a, Fbxo30, Fbxo34, Ferry3, Fga, Fgd4,
Fgfr3, Flcn, Fnip1, Fosl2, Frk, Frmd4b, Fxyd1, Fzd4, G3bp2, Gabarapl1, Gadd45a, Galnt2, Galnt4, Gar1, Gas6, Gata6, Gch1, Gclc, Gclm, Gcnt2, GM10125, GM44505, Gna14, Gne, Gnl3,
Golm1, Golph3l, Gorasp1, Gpam, Gpat4, Gpatch8, Gpm6a, Gramd2b, Grb10, Grem2, Gstp1, Gtf2b, Gtf2h1, Gtf3c1, Gtpbp4, Gucd1, H6pd, Hdhd3, Heatr3, Hectd2, Hecw2, Hjv, Hmgcr, Hmgxb4, Hmox1,
Hnrnpdl, Hps6, Hrk, Hspa14, Hspb8, Htatip2, Hycc2, Icam1, Id1, Id2, Id4, Ier3, Ifnar2, Ifrd1, Il1r1, Il6st, Impact, Inhbe, Inpp5b, Inpp5f, Insig2, Ints6, Ipo5, Irak3, Irf1,
Irf2bpl, Irf7, IRGM1, Irgm2, Irx1, Ivns1abp, Iws1, Jmjd1c, Josd1, Junb, Kcnh1, Kctd5, Kctd6, Kctd9, Khnyn, Kiaa1671, Klf10, Klf16, Klf2, Klf3, Klf4, Klhl21, Kng2, Kpna4, Kti12,
Lamc1, Lepr, Lgals3, Lgals9, Lima1, Limk2, Lims2, Lmnb1, Lmo4, Lnx2, LOC100910424, LOC100911038, LOC100911719, LOC100912031, LOC102546432, LOC102546572, LOC102547113, LOC102552343, LOC102553917, LOC102555913, Lpar6, Luc7l1, Luc7l3, Ly6e, Lysmd2,
Lzic, Mab21l3, Macir, Maf1, Maff, Mafg, Mafk, Map7d1, Mapk14, Mapk6, Mapkapk2, Mast4, Mbnl2, Mbnl3, Mcm4, Mdm2, Me1, Med13l, Mef2d, Meis2, Metrnl, Mex3b, Mex3d, Mfsd11, Mfsd2a,
Mga, Mgam, Mical2, Mid1ip1, Mitd1, Mpdz, Mphosph8, Msantd4, Msi2, Mt2, Mtf1, Mtmr4, Mtmr7, Mturn, Mx1, Mybl1, Myd88, Myorg, Mzt1, Nacc2, Nags, Nampt, Nat2, Nav2, Nckipsd,
Ncoa7, Ncor1, Ndel1, Cdk8, Nefl, Net1, Nfia, Nherf1, Nifk, Nip7, Nlk, Noct, Nol8, Nop56, Nos1ap, Nploc4, Nr1i3, Nr4a3, Nras, Nrbp2, Nrg1, Nt5e, Ntmt1, Nudt16, Nufip2,
Nup153, Nup37, Nupr1, Nutf2, Oas1a, Ogt, Onecut1, Onecut2, Osbpl11, Oser1, Osgin1, Otub2, Otud1, Otud4, Otud6b, P2rx7, P2ry1, P2ry2, Pabpn1, Pacsin2, Pak1ip1, Pard3, Pard6b, Parp16, Parp9,
Pcdh18, Pcdh20, Pcf11, Pcm1, Pcnx4, Pdp2, Pelo, Phf13, Phf20, Phlda3, Pi4kb, Pla2g12a, Pla2g15, Plrg1, Plxna2, Pnisr, Pnn, Pogz, Polr1f, Poteml2, Ppan, Pparg, Ppat, Ppp1r15a, Ppp1r3b,
Ppp2r2a, Ppp2r2d, Pptc7, Prickle2, Prim1, Prkab1, Prmt2ip, Prox1, Prpf4b, PRSS43, Prune1, Psmd5, Psph, Ptgs1, Ptpn2, Ptpn21, Pvr, Rab17, Rab30, Rabgef1, Raf1, Rars2, Rassf6, Rbm26, Rbm34,
Rbm39, Rbm5, Rec114, Rell1, Resf1, Rffl, Rgs16, Rgs3, Rhbdd1, Rhobtb1, Rhobtb3, Riok3, Ripk1, Rmi1, Rnd1, Rnd3, Rnf103, Rnf125, Rnf138, Rnf152, Rnf217, Rnf4, Rnpc3, Rora, Rreb1,
Rrs1, Rsrp1, Rt1-ec2, Rtl6, Rtn4rl1, Rtn4rl2, Rxrg, S100pbp, S1pr1, Sars1, Sbk1, Scaf11, Sec22b, Secisbp2l, Sema4b, Senp7, Serpina3n, Sesn2, Setd4, Sfxn5, Sgms1, Sh3pxd2b, Sin3a, Slain2, Slc13a4,
Slc16a6, Slc1a3, Slc1a4, Slc20a1, Slc25a10, Slc25a23, Slc25a32, Slc25a33, Slc30a1, Slc38a2, Slc3a2, Slc40a1, Slc41a1, Slc43a1, Slc44a1, Slc48a1, Slc6a9, Slc7a1, Slc7a11, Slu7, Smad1, Smagp, Snx10, Soat1, Socs3,
Sox17, Sox4, Spata2L, Spire1, Spsb1, Spsb4, Sqle, Sqstm1, Srek1, Srek1ip1, Srrm2, Srsf11, Srxn1, Ssh1, Stambpl1, Stard13, Stat3, Stbd1, Stimate, Stk17b, Stk40, Stra6l, Sv2b, Syne1, Tacc2,
Tbc1d14, Tdp2, Tent4b, Tent5a, Tesk2, Tet2, Tet3, Tfap4, Tfcp2, Tfe3, Tfrc, Tgfa, Tgfb3, Tgif1, Tgm1, Thbd, Thoc2, Thoc5, TIC1, Timcc, Timm8a1, Tiprl, Tjp1, Tm2d3, Tmcc1,
Tmcc3, Tmem140, Tmem43, Tnfaip2, Tnfrsf12a, Tnrc6a, Tnrc6b, Tob1, Tollip, Topbp1, Tp53i13, Tp53inp1, Tp53rkb, Tpm4, Tppp, Tpr, Tprn, Tra2a, Tra2b, Trak1, Trak2, Trib3, Trim14, Trim3, TRIM34B,
Trim5, Trmt1l, Trmt61a, Tsc22d1, Tsc22d2, Tsc22d3, Tsku, Ttbk2, Ttc39b, Tubb3, Txnl4b, Txnrd1, Tyw1, Ubn2, Ubtd2, Ugt2b7, Unc5cl, Unkl, Uri1, Usp10, Usp36, Utp15, Utp4, Vamp7, Vasn,
Wars2, Wdr43, Wdr91, Wee1, Wipf1, Wwc1, Wwc3, Xbp1, Yeats4, Ypel5, Zbtb1, Zbtb2, Zbtb21, Zbtb35, Zbtb6, Zcchc24, Zdhhc7, Zfand2a, Zfand5, Zfc3h1, Zfhx4, Zfp207, Zfp281, Zfp318, Zfp36l1,
Zfp385b, Zfp422, Zfp467, Zfp568, Zfp68, Zfp697, Zfp703, ZFP750, Zfyve1, Zkscan1, ZMIZ1OS1, Zmym4, Zmynd8, ZNF436, Znrf1, Zranb2, Zscan26, Zswim6, Zzz3

Gene list: 3hr diethyl maleate
